Paneth Ileal Wnt3A-Tcf4-Sox9 Gfi1 GSE112166 1
Mus musculus, Enrichr library RNAseq Automatic GEO Signatures Mouse

Study: GSE112166
Set type: genes differentially expressed between conditions of a GEO RNA-seq study

Up-regulated or higher (250):
H2-Oa, Klf2, Ighd, Rfx5, Slc6a9, Rbm24, Shkbp1, Ube2c, Polr1c, Col5a2, Smim5, Defa31, Ap4s1, Tsr2, Snrpb2, Rps9, Ccrl2, Cd48, Haus4, Dph2, Trim45, Hmgb2, Susd1, Hgh1, Klhl4,
Clec7a, Adrb2, Spata6, Rpl13, Apoo, Tmsb4x, Actl6a, Ndufaf8, Cd74, Pnpla7, Crnkl1, Rpl8, Rps3, Rrp36, Kpna2, Acot7, Rps15a, Psmb6, Hip1, Snx8, Slamf6, Atp1a2, Rpl27-ps3, Ece2, Ccdc106,
Capn2, Adgra2, Fn1, Lpcat1, Xlr4a, Apobr, Igkc, Tespa1, Clec2i, Parvg, Arhgap25, Ptrh1, H2-DMb2, Rps3a1, H2-Q7, Timm8a1, Nynrin, Aurkb, Zfp622, Acap1, Mrpl22, Nbl1, Arrdc3, Incenp, Lcp1,
Rpgrip1, Stmn1, Tesc, Jam2, GM20390, Rhoj, Phlda3, Slc2a6, Serpina3g, Mesd, Ahrr, Rpain, Stx11, Celf2, Agfg2, Lyz2, Ano4, Pspc1, Ptpn22, Tigd2, Dnajc9, Telo2, Anxa6, Rbms1, Alg5,
Crtam, Egr2, Ggt5, Gm10288, Gzma, Coro1a, Hoxb8, Cd86, Slc10a2, Rps8, Cd22, Zfp7, Rpl7, Fbxo5, H2-Q6, Nuf2, St6galnac4, Tmc3, Rpl23a, Pcna, Fbxo6, Pinx1, Psmd4, Fgr, Arhgap45,
Cdx1, Prcc, Stat3, Cacna1i, Ube2d1, Haus3, Samd10, Stat5b, Arhgap15, Ryr1, Rps27, Gpsm3, Slc15a3, Adgrg5, Tnfrsf12a, Apol7e, Rcsd1, Cavin1, Tedc1, Prcp, Alg8, Cdk1, Ccl9, Rps20, Nlrc5,
Igha, Rpl35, Ly86, Rnaseh1, Gm16238, Rpl4, Maml2, Pla2g7, Defa30, Gipc1, Apbb1ip, Rps13-ps1, Itgb3, Tbc1d4, Rassf2, Ltb, Rps29, Siglec1, Cbx7, Thap11, Tnfaip8, Ss18, Marchf1, Pus3, Pou2f2,
Otulin, Slc25a4, Tacc3, Kif19a, Hmox1, RP23-62O7.9, Rpl6, Kdm8, Lgmn, Rplp0, Rps25, Thoc3, Orc6, Uba52, Rpsa, Igfbp4, Scg3, Mmp19, Zfp3, Tex10, Cox20, Kbtbd6, Gm3555, Rpl26, Pwp2,
Snupn, Itgb8, Syne1, Rps4x, Rpl11, Hmgn1, Rpl3, Zfp82, Mustn1, Knstrn, Gm10263, Exosc8, Arhgap19, Zfp991, Rpl32, Lzts2, Apobec3, Emd, Ubash3a, Pld4, F13a1, Mtg2, Rps15, Arpc3, Rps26,
Rps21, Trim28, Npm1, Camkk1, Drg2, Ces1b, Septin1, Igflr1, Gm4149, Cd5, Iglc3, Gm6368, Dnajc2, Kcna2, Noc2l, Tmem123, Thy1, Gm42857, Foxm1, Ola1, Scd1, Rtn4, Bbip1, Adamts10, Cd52

Down-regulated or lower (250):
Fam234b, Pdxk, Ces1f, Arhgap26, Kpna2rt, Brsk1, Gja8, Psmg4, Calu, H4c16, Fmn1, Gzf1, Cnnm2, Tlcd4, H2-T27, Gm12689, Prlr, Lats1, Cpeb3, 2610005L07Rik, Frk, Gpr107, Mier3, Crp, Ugt1a6a,
Heatr5a, Cmtm4, Ceacam20, Abhd2, C730034F03Rik, Golga1, Neurl1b, Kdelr2, Zfp944, Cox15, Zfp445, Sox6, Dop1b, Ctf2, Sugct, Ddx60, Cnot8, Plekhh1, H2-T3, Hnf4g, Zdhhc5, Pigg, Tssk6, Hipk2, Abat,
Hadha, Tmem184a, Rb1, Lcmt1, Gbf1, Pdzd2, Osbpl11, Arhgef15, Zc3h6, Gm17132, Gpatch8, Zfp108, Gm6580, Trim31, Homer2, Npas2, Fam114a1, Gm16425, Lysmd3, Gprin3, Dglucy, Stx19, Hexd, Acaa2, Gpatch2,
Abcb9, Sec24d, Gucy2c, Ly75, Bche, Ccdc141, Tbc1d8b, AW549877, Tnfrsf10b, Dhrs3, Dgkq, Rpl31-ps8, C87414, Hook3, A930033H14Rik, Adap2, Fzd4, Nlrp9b, Pcgf3, Sypl2, Slc35e2, Gm6871, Dnm1, Dido1, Lclat1,
Faah, Lrp1, Emc9, Tet2, Kank1, Fhip1b, B4galt5, RP23-417L14.6, Cpt2, Alad, Slc18b1, Fyb2, Ttc19, Als2cl, Abr, Acot4, Sgip1, Cmpk2, Tgoln1, Sdr42e1, Osbpl1a, Dusp16, Hsd17b13, Marchf8, Gm37009,
Slc60a2-ps2, Trim25, Gm5431, Fnbp1l, Sec31a, Fat1, Baz2b, Agrn, Hykk, Abhd15, Plpp5, Slc20a1, Mtmr12, Adipor2, Ndst1, Tbc1d32, Ago4, Atp7b, Bmpr1a, Ppargc1a, Erbb3, Gm12989, Ugt2b5, Bcorl1, Zfp963,
Tlr3, Cpeb2, Slc9a3, Slc39a9, Zbtb43, Lenep, Mbd6, Nav2, Map3k13, Helz2, Tmem254, Gas2, Acad12, Tmem63b, Arrb1, Kif1b, A330044P14RIK, Hdhd3, Dyrk2, Wnt6, Slc35a3, Fst, Tmod4, Hdlbp, Nol3,
Igsf9, Foxj2, Gm26587, Gm8121, Mettl28, GM20388, Il22ra1, Marchf6, Lrrc8d, Etnppl, Alpk3, Wipf2, Tor1aip2, Arhgap18, Atp6v0a2, Nr6a1, Gm6863, Slc16a4, Tmem143, Dab1, Akap7, Liph, Gal3st2b, Ros1, Aldh3a2,
Insr, Lpgat1, Ugt2b36, Tmem106b, Src, Tpcn1, 1700003E16Rik, Rab11fip1, Epg5, Hsdl2, Tmem86a, Pros1, Fhip2a, Clcn2, Casp9, Gphr, Decr2, Lrig2, Acot2, Mtcp1, Stxbp4, Sarnp, Lmtk2, Ubr3, Sytl5,
Prob1, Fads6, Ak3, Zfp386, Prr18, Il11ra3, Sco1, Gm11437, Vdr, Myo5b, Parp14, Rigi, Rb1cc1, Derl1, Lmntd2, Gna11, Edem1, Gtf3c1, Acp2, Adgrg7, Vmn1r-ps128, Tbck, Copb1, Kif24, Slc6a20b
